Organism: Homo sapiens
Source: Harmonizome dataset Tahoe Therapeutics Tahoe 100M Perturbation Atlas
Set type: drug perturbation
Association: gene-drug perturbation associations by differential expression of gene following drug perturbation
Measurement: gene expression by RNA-seq

Increased expression (100):
- PLAT (plasminogen activator, tissue type)
- DLG1 (discs large MAGUK scaffold protein 1)
- SPARC (secreted protein acidic and cysteine rich)
- MYADM (myeloid associated differentiation marker)
- PSD3 (pleckstrin and Sec7 domain containing 3)
- NDRG1 (N-myc downstream regulated 1)
- HLA-B (major histocompatibility complex, class I, B)
- SBF2 (SET binding factor 2)
- GPC6 (glypican 6)
- COL3A1 (collagen type III alpha 1 chain)
- SERPINE1 (serpin family E member 1)
- NRIP1 (nuclear receptor interacting protein 1)
- APBB2 (amyloid beta precursor protein binding family B member 2)
- ATP13A3 (ATPase 13A3)
- LOXL2 (lysyl oxidase like 2)
- AKT3 (AKT serine/threonine kinase 3)
- KCNMA1 (potassium calcium-activated channel subfamily M alpha 1)
- ADAM19 (ADAM metallopeptidase domain 19)
- EIF1 (eukaryotic translation initiation factor 1)
- GOLGA4 (golgin A4)
- ESYT2 (extended synaptotagmin 2)
- NAV2 (neuron navigator 2)
- AVL9 (AVL9 cell migration associated)
- RHOBTB3 (Rho related BTB domain containing 3)
- PHLDA1 (pleckstrin homology like domain family A member 1)
- MYO9A (myosin IXA)
- FNIP1 (folliculin interacting protein 1)
- ARHGAP5 (Rho GTPase activating protein 5)
- MTSS1 (MTSS I-BAR domain containing 1)
- TMCC1 (transmembrane and coiled-coil domain family 1)
- RASA2 (RAS p21 protein activator 2)
- GULP1 (GULP PTB domain containing engulfment adaptor 1)
- CTSB (cathepsin B)
- KLF7 (KLF transcription factor 7)
- COG5 (component of oligomeric golgi complex 5)
- TM4SF1 (transmembrane 4 L six family member 1)
- DCBLD2 (discoidin, CUB and LCCL domain containing 2)
- ZBTB20 (zinc finger and BTB domain containing 20)
- DPYSL3 (dihydropyrimidinase like 3)
- ABTB3 (ankyrin repeat and BTB domain containing 3)
- MICU3 (mitochondrial calcium uptake 3)
- CD99 (CD99 molecule (Xg blood group))
- STC1 (stanniocalcin 1)
- FTL (ferritin light chain)
- MMAB (metabolism of cobalamin associated B)
- WDFY1 (WD repeat and FYVE domain containing 1)
- HIP1 (huntingtin interacting protein 1)
- ABCC4 (ATP binding cassette subfamily C member 4 (PEL blood group))
- AKAP9 (A-kinase anchoring protein 9)
- SKAP2 (src kinase associated phosphoprotein 2)
- DAB2 (DAB adaptor protein 2)
- RPS6 (ribosomal protein S6)
- FBXL2 (F-box and leucine rich repeat protein 2)
- FTH1 (ferritin heavy chain 1)
- VPS13B (vacuolar protein sorting 13 homolog B)
- SLC22A23 (solute carrier family 22 member 23)
- PHC3 (polyhomeotic homolog 3)
- SCD (stearoyl-CoA desaturase)
- HERC4 (HECT and RLD domain containing E3 ubiquitin protein ligase 4)
- MLLT10 (MLLT10 histone lysine methyltransferase DOT1L cofactor)
- GPCPD1 (glycerophosphocholine phosphodiesterase 1)
- FRMD5 (FERM domain containing 5)
- ASAP1 (ArfGAP with SH3 domain, ankyrin repeat and PH domain 1)
- RPL37A (ribosomal protein L37a)
- TBC1D8 (TBC1 domain family member 8)
- HNRNPDL (heterogeneous nuclear ribonucleoprotein D like)
- GCC2 (GRIP and coiled-coil domain containing 2)
- RPS13 (ribosomal protein S13)
- SLC6A6 (solute carrier family 6 member 6)
- CBFA2T2 (CBFA2/RUNX1 partner transcriptional co-repressor 2)
- NHS (NHS actin remodeling regulator)
- ANXA4 (annexin A4)
- MBNL2 (muscleblind like splicing regulator 2)
- SPIRE1 (spire type actin nucleation factor 1)
- VOPP1 (VOPP1 WW domain binding protein)
- SH3PXD2B (SH3 and PX domains 2B)
- KIF16B (kinesin family member 16B)
- NGLY1 (N-glycanase 1)
- TIMP2 (TIMP metallopeptidase inhibitor 2)
- SKIC3 (SKI3 subunit of superkiller complex)
- NFAT5 (nuclear factor of activated T cells 5)
- TMTC2 (transmembrane O-mannosyltransferase targeting cadherins 2)
- WWTR1 (WW domain containing transcription regulator 1)
- HIBCH (3-hydroxyisobutyryl-CoA hydrolase)
- SRRM2 (serine/arginine repetitive matrix 2)
- OPTN (optineurin)
- UBR2 (ubiquitin protein ligase E3 component n-recognin 2)
- ZEB2 (zinc finger E-box binding homeobox 2)
- BPTF (bromodomain PHD finger transcription factor)
- DPYSL2 (dihydropyrimidinase like 2)
- RPL31 (ribosomal protein L31)
- ELL2 (elongation factor for RNA polymerase II 2)
- NMT2 (N-myristoyltransferase 2)
- MAP4 (microtubule associated protein 4)
- SMG6 (SMG6 nonsense mediated mRNA decay factor)
- IL1RAP (interleukin 1 receptor accessory protein)
- NPC1 (NPC intracellular cholesterol transporter 1)
- DCAF7 (DDB1 and CUL4 associated factor 7)
- ITCH (itchy E3 ubiquitin protein ligase)
- USP9Y (ubiquitin specific peptidase 9 Y-linked)

Decreased expression (100):
- HSPA5 (heat shock protein family A (Hsp70) member 5)
- ADAMTS6 (ADAM metallopeptidase with thrombospondin type 1 motif 6)
- CDH13 (cadherin 13)
- AHNAK (AHNAK nucleoprotein)
- COL5A1 (collagen type V alpha 1 chain)
- KCNQ5 (potassium voltage-gated channel subfamily Q member 5)
- TRIO (trio Rho guanine nucleotide exchange factor)
- FN1 (fibronectin 1)
- ZC3HAV1 (zinc finger CCCH-type containing, antiviral 1)
- RIGI (RNA sensor RIG-I)
- CACNA2D3 (calcium voltage-gated channel auxiliary subunit alpha2delta 3)
- MAP1B (microtubule associated protein 1B)
- IFIT2 (interferon induced protein with tetratricopeptide repeats 2)
- IFIT3 (interferon induced protein with tetratricopeptide repeats 3)
- ABI3BP (ABI family member 3 binding protein)
- SAMD9 (sterile alpha motif domain containing 9)
- IGFBP3 (insulin like growth factor binding protein 3)
- CANX (calnexin)
- RSAD2 (radical S-adenosyl methionine domain containing 2)
- HSP90B1 (heat shock protein 90 beta family member 1)
- ABL2 (ABL proto-oncogene 2, non-receptor tyrosine kinase)
- FSTL1 (follistatin like 1)
- STAT1 (signal transducer and activator of transcription 1)
- NAV1 (neuron navigator 1)
- LOX (lysyl oxidase)
- COL8A1 (collagen type VIII alpha 1 chain)
- POTEF (POTE ankyrin domain family member F)
- MACF1 (microtubule actin crosslinking factor 1)
- SP100 (SP100 nuclear body protein)
- PRSS23 (serine protease 23)
- LDHA (lactate dehydrogenase A)
- MAP4K4 (mitogen-activated protein kinase kinase kinase kinase 4)
- COL5A2 (collagen type V alpha 2 chain)
- CRIM1 (cysteine rich transmembrane BMP regulator 1)
- PARP14 (poly(ADP-ribose) polymerase family member 14)
- HNRNPA2B1 (heterogeneous nuclear ribonucleoprotein A2/B1)
- ASPH (aspartate beta-hydroxylase)
- GBE1 (1,4-alpha-glucan branching enzyme 1)
- MARCKS (myristoylated alanine rich protein kinase C substrate)
- MX2 (MX dynamin like GTPase 2)
- HSP90AB1 (heat shock protein 90 alpha family class B member 1)
- DCLK2 (doublecortin like kinase 2)
- HSP90AA1 (heat shock protein 90 alpha family class A member 1)
- TEAD1 (TEA domain transcription factor 1)
- DST (dystonin)
- TAGLN2 (transgelin 2)
- EGFR (epidermal growth factor receptor)
- PLOD2 (procollagen-lysine,2-oxoglutarate 5-dioxygenase 2)
- EFNA5 (ephrin A5)
- RBMS3 (RNA binding motif single stranded interacting protein 3)
- PKM (pyruvate kinase M1/2)
- MYOF (myoferlin)
- SEMA5A (semaphorin 5A)
- SORBS2 (sorbin and SH3 domain containing 2)
- FNDC3A (fibronectin type III domain containing 3A)
- MBNL1 (muscleblind like splicing regulator 1)
- LMNA (lamin A/C)
- IFI16 (interferon gamma inducible protein 16)
- ANKRD11 (ankyrin repeat domain 11)
- IL7R (interleukin 7 receptor)
- OASL (2'-5'-oligoadenylate synthetase like)
- BRIP1 (BRCA1 interacting DNA helicase 1)
- RUNX1 (RUNX family transcription factor 1)
- RPS6KA2 (ribosomal protein S6 kinase A2)
- TPM4 (tropomyosin 4)
- SQSTM1 (sequestosome 1)
- TENM3 (teneurin transmembrane protein 3)
- PLXNA2 (plexin A2)
- PDE4D (phosphodiesterase 4D)
- SH3KBP1 (SH3 domain containing kinase binding protein 1)
- FLNA (filamin A)
- SLC39A11 (solute carrier family 39 member 11)
- RNF213 (ring finger protein 213)
- CUX1 (cut like homeobox 1)
- SEPTIN7 (septin 7)
- IFIT1 (interferon induced protein with tetratricopeptide repeats 1)
- JUN (Jun proto-oncogene, AP-1 transcription factor subunit)
- ANXA2 (annexin A2)
- PCDH7 (protocadherin 7)
- ITGA5 (integrin subunit alpha 5)
- HS3ST3A1 (heparan sulfate-glucosamine 3-sulfotransferase 3A1)
- IFIH1 (interferon induced with helicase C domain 1)
- SDK1 (sidekick cell adhesion molecule 1)
- TMSB10 (thymosin beta 10)
- SLC8A1 (solute carrier family 8 member A1)
- TMSB4X (thymosin beta 4 X-linked)
- ITGA3 (integrin subunit alpha 3)
- PRELID2 (PRELI domain containing 2)
- CDC42EP3 (CDC42 effector protein 3)
- LRRC17 (leucine rich repeat containing 17)
- RPS6KC1 (ribosomal protein S6 kinase C1)
- CALR (calreticulin)
- SUCNR1 (succinate receptor 1)
- EXT1 (exostosin glycosyltransferase 1)
- RRBP1 (ribosome binding protein 1)
- TAX1BP1 (Tax1 binding protein 1)
- DDX60 (DExD/H-box helicase 60)
- PTPN14 (protein tyrosine phosphatase non-receptor type 14)
- COL4A2 (collagen type IV alpha 2 chain)
- LDLRAD4 (low density lipoprotein receptor class A domain containing 4)

Set: Tazarotene_A-172
Tazarotene perturbation in A-172 cell line (Tahoe Therapeutics)
